Genes Up-Regulated In Expression In PC12 Cells With nonSUMOylatable AR112Q (KRKR) Upon Ligand Stimulation GSE50383
Homo sapiens, Enrichr library HDSigDB Human 2021

Study: GSE50383
Set type: gene signatures collected for Huntington's disease research
Resource: https://www.hdinhd.org/

Genes (187):
ABCD3 ABHD10 ABLIM2 ADARB1 ADCYAP1R1 ADGRA2 ALDH9A1 AMD1 ANKH ANKRD50 AR ARAF ARFGAP3 ARHGAP12 ARHGAP44 ARL8B ARRDC4 ATXN7L1 AVL9 BAIAP2 BMPR2 BPHL BTRC BUB3 C1GALT1
C8orf44-SGK3 CA12 CACNA1H CARMIL1 CCDC134 CCDC66 CDC37L1 CDH2 CDK19 CDK8 CDKN1B CEBPB CHST1 CLCN3 CLIC3 CTNNAL1 CTXN1 DAAM1 DAPK1 DBT DDHD1 DGKQ DIP2B DIPK2A DISP3
DNAJB1 DOCK9 DOP1B DUSP1 DUSP16 E2F3 EDEM1 EDEM3 EIF2AK4 ENAH ERI2 ERN1 ETS2 EXOC6B FADS2 FADS3 FAM53A FBRSL1 FBXO25 FBXO28 FLVCR1 FUT8 GADD45G GALNT1 GCLM
GK5 GMDS GNA12 GNPAT GOLGA4 GTF2F2 GYG1 HACD3 HK2 IER5L INPP5A ISCA2 JUN KCNIP3 KCNK12 KCTD16 KDM4B KRT18 KRTAP10-1 KRTAP10-10 KRTAP10-11 KRTAP10-12 KRTAP10-2 KRTAP10-3 KRTAP10-4
KRTAP10-5 KRTAP10-6 KRTAP10-8 KRTAP10-9 LRRC1 LSM11 MED25 MESD MFSD2A MIR181C MIR30B NARS1 NEK6 NEU1 NFKBIA NIPSNAP2 NMD3 NRBP2 OLFML3 OTULINL PAQR3 PDCD6IP PHLDB2 PLA2G12A PLXNA1
POLR3B PPARD PPFIBP1 PPM1L PREX2 PSMD5 PTPRD PTPRF QSOX1 RAB31 RAB3GAP1 RAD51C RAPGEF2 RBM7 REXO5 RHBG RIDA ROGDI RPL4 SCRIB SEC22B SEMA4C SESN1 SETD7 SGK3
SH3RF1 SIPA1L1 SLC44A4 SLC4A7 SLC7A5 SLC8A2 SORT1 SPNS2 SRM SRP72 SRRT STX3 STXBP5L SYNM TAGLN3 TAPT1 TDRP TEX2 TGFB3 TIPARP TLE3 TLNRD1 TMEM181 TMEM185A TMEM38A
TP53BP2 TXNIP UXS1 VAPA VASH2 WDR1 WNK2 ZFAND3 ZFAND5 ZFP36 ZNF189 ZNF410
